Compound: raubasine
Species: Homo sapiens
Database: DSigDB
Evidence: expression signature from Connectivity Map microarrays

Up in MCF7 cells (1):
CYP1A1

Up in PC3 cells (1):
- CALM1 (calmodulin 1)
